Gene list: CPC012 VCAP 6H-BRD-K03736784-10.0
Species: Homo sapiens
Database: Enrichr library LINCS L1000 Chem Pert
Set type: genes differentially expressed after treatment with a drug or compound
Resource: https://clue.io/

Up-regulated or higher (41):
CCNA2, PPP1R14B, ALDH3A2, RAB27A, MNAT1, KLK3, DHRS2, DHTKD1, EML3, COX7B, PLXDC1, MAGEB2, ZNF586, CENPC, DICER1, POLD4, COX7A2, KANSL1L, ADH5, EDA, CACNA1D, SPPL2B, HSPH1, AMZ2, TFDP1,
TIPARP, CCL5, ARMCX6, ZNF91, SMC1A, PTK2B, NPRL3, IGHM, C5, RFPL2, LSM14A, PLXNA1, GDI2, HSP90B1, PKP3, CDHR1

Down-regulated or lower (29):
GPER1, APOF, ATP2C1, HS3ST1, RB1, MTERF3, CTRB2, AURKA, CLN8, SMNDC1, FAM149B1, ASB4, ARHGAP25, BZW1, ERVMER34-1, SKP1, MOG, LDAH, HUS1, SESN1, AQP9, EIF2B3, DDX31, PMS2P5, ARHGAP22,
CENPS, KCNJ12, PPFIBP2, AKR1C1
